Organism: Homo sapiens
Source: CM4AI KOLF21J CRISPRi Gene Perturbation Atlas, Harmonizome

Up-regulated genes (291):
C11orf42, POPDC1, ARSI, BCO1, NTPCR, ARHGDIB, PON3, SECTM1, TPH1, TPH2, S100G, S100A14, DGAT2L6, WNT11, PADI1, PSPN, FAM78A, TRIM4, CCNB3, PSORS1C2, ABHD10, DCPS, ANAPC2, PTGER2, CHRFAM7A,
NUP93, HSCB, TAS2R19, NAGPA, PTGDS, MGAT4D, SAMD14, NCR1, TPSB2, LEF1, SPAG6, ANKEF1, HORMAD1, LRRC32, BAZ2A, NRAS, LAG3, HLF, IL22RA1, SP140, TIGD6, MGST1, SPATA25, PRCD, DMRT1,
RGPD6, GPANK1, LRRC38, CERS3, PENK, NPIPA5, DHRS4L2, TEKTIP1, FAM209B, AGFG2, SELPLG, NEU4, ALDH3B1, ENPP6, SLC16A6, GPR75-ASB3, MTHFD2, CLUL1, ZNF285, PRDM16, C10orf67, PKHD1L1, PCDHGA4, ZNF835, PRSS35,
SLA2, GABRA2, MC1R, WNK4, SMPD3, CGA, TEKT2, CHAT, UTP6, TMEM255A, PTX3, PEX12, ZNF441, SFRP1, EBF3, IGFBP7, TMEM156, ZSCAN10, HKDC1, CSRP1, TRIM33, FRAT1, ASDURF, ANKRD61, HJV,
DPY19L2, PRRT4, PSG3, TCIRG1, ELMOD1, GPR62, SAT1, ZCCHC12, CPLX4, CCN5, TECRL, CFAP299, PKP1, TUBA4B, PLA2G10, CRYGN, SRD5A2, CHRNG, BCL3, KRTDAP, CSF1, CD8A, ZNF570, SYNDIG1L, GOLGA6C,
ACTA2, NOX1, ANO7, ORC2, DNAJC5G, MYORG, ATG5, APOB, CLN6, H4C12, ZBBX, CKM, APELA, RAB41, LOC122526780, CRYBB2, RHOV, ODAPH, MFAP4, FITM2, STXBP6, MINDY4B, KCNA3, COL20A1, NDST4,
SLC3A1, DNAJB4, ARL14EP, SPON2, SPHK1, PNKP, CCDC159, HEATR9, CCER2, POU3F3, EFCAB7, OPTC, USP3, SMG8, KCNIP3, DEFB134, GFRA3, SERTAD4, PARP10, FNBP1L, NTNG2, PCDHA5, SLC7A5, IL15RA, KIF4A,
SIAH3, PRDM12, SERTM2, DAPL1, DUSP3, FCER1G, TMEM151A, FLNC, MFAP5, EXTL1, PADI3, BRINP3, MYBPC1, GREM1, KCND3, IAPP, HTR1B, PDGFRL, SLC35D3, CD22, C2CD4D, SYTL3, ENPP4, DHDH, RSPH1,
DDI1, VN1R1, FOXN4, TTC23L, PSME3IP1, YWHAG, ASB15, PRKAA1, LCN10, REM2, VPS18, SLC6A20, WDR1, KCNJ11, SPEM2, MMP3, WDR93, TM4SF19, SMIM41, CD86, OR2H2, PJA2, CFAP100, IFIT2, C8orf82,
TSLP, KRT222, FGL2, FABP3, KLK5, HSPB2, SPATA31E1, SH2D4B, SH2D3C, PAFAH2, POMC, SRGN, BEAN1, ASCL5, KLHL33, SPRR2F, CIST1, UBE2L5, H4C11, FGF17, GLYATL1B, SERPINA5, RAB44, SPRR2G, OR7C1,
SIK3, SCFD1, LMX1B, GOLGA8R, FCRLB, ZFP28, IZUMO1, ADRA1B, STK31, MPZL2, ACADVL, NT5E, FADS6, BMP2, ARHGAP15, CFAP141, LYL1, ADAM7, LPIN3, ACHE, LHX8, KRT86, ALPG, KPNA7, REN,
TBX20, ARHGEF15, ITGA8, UTP4, ALG1L2, PDXP, ALK, LRCOL1, SAPCD1, GPR12, DRD2, TRPC6, LMOD2, MIP, C17orf78, MBOAT4

Silenced gene: NMD3
